Gene set: Cetylpyridinium Bromide-16.5 mg/kg in Water-Rat-Liver-1d
Species: Rattus norvegicus
Database: Enrichr library DrugMatrix
Set type: genes differentially expressed in rat or human cells and tissues after a compound
Resource: https://ntp.niehs.nih.gov/drugmatrix/

Up-regulated or higher (314):
Aadac, Abcb6, Abcc6, Acaa1b, Acaa2, Acad8, Acadl, Acadm, Acads, Acly, Acsl1, Acta2, Actl6a, Acy1, Adh1c, Adi1, Adora1, Ak2, Akr1c14, Akr1d1, Alb, Aldh3a2, Anapc2, Anxa1, Apoa1,
Apoc1, Araf, Arf5, As3mt, Aspg, Atp1b1, Atp5f1a, Atp5mc1, Atp5mf, Atp5pb, Atp5po, Avpr1a, Azgp1, Babam2, Bckdhb, Bkgd, Bola1, Bola3, Bsg, Btf3, C10h5orf15, C18h18orf32, C1qc, C3, C4bpb,
C5l1, Ca3, Calm2, Canx, Cbs, Cd302, Cd48, Cdk1, Cept1, Ces1c, Ces1e, Cfi, Cfl1, Ciao2a, Cisd1, Cmbl, Cmpk1, Col14a1, Commd6, Copb2, Cox5a, Cox7b, Cpb2, Crem, Crot,
Csrp1, Ctbs, Ctdsp1, Cth, Ctsh, Ctss, Cxcl9, Cycs, Cyp2c22, Cyp2c6, Cyp3a18, Cyp3a23-3a1, Cyp4f6, Cyp51, Cyp7a1, Dapk1, Ddhd1, Dnajc15, Dnajc3, Dnase1l3, Uox, Dph3, Dpyd, Dstn, Ebpl,
Ece1, Eci3, Eef1b2, Ehhadh, Eif2s1, Eif3h, Eif4a1, Eif5, Emc6, Enpp3, Eps8l2, Etfb, Fabp1, Fahd1, Fahd2a, Fam120a, Fbxw5, Fetub, Fgf9, Fmc1, Fmo5, Fth1, G0s2, Gcgr, Gck,
Gclc, Gda, Glod5, Gnpnat1, Gsta2, Gsta3, Hacd2, Hadhb, Hebp1, Hexa, Hipk2, Hmga2, Hmgb1, Hmgcs1, Hnrnpm, Hp, Hpn, Hrg, Hsd17b10, Hsd17b12, Hspa5, Hspe1, Iah1, Ilk, Inhbe,
Isca1, Kdelr1, Khk, Klc4, Pnp, Kti12, Lactb2, Lcat, Ldha, Lipc, Lrp1, Ltbp4, Mal2, Map2k5, Mat1a, Mcrip2, Mdh2, Mfsd2a, Mgat4b, Mpst, Mrpl17, Mrpl18, Mrpl28, Mrps12, Mrps23,
Mst1, Mtor, Myh9, Ndufb7, Ndufb8, Ndufv2, Nedd8, Nlgn2, Nme1, Npc2, Npm1, Nptxr, Nqo1, Nr1i2, Nubp1, Nudt4, Ola1, Orm1, Os9, P4hb, Pdcd2, Pdia4, Pfdn1, Pgk1, Pgrmc1,
Phb2, Phlda3, Pkdcc, Plaat3, Pmvk, Pnrc1, Polg2, Pop5, Popdc2, Ppa1, Ppif, Ppp4r3a, Prodh1, Prodh2, Psma1, Psma5, Psmb3, Psmb4, Psmb7, Psmb9, Psmc4, Psme1, Ptcd3, Pts, Pxmp2,
Rab11a, Rab17, Ran, Rbm8a, Rbp1, RGD1561181, Rnaset2, Rpl10, Rpl10a, Rpl12, Rpl29, Rpl32, Rpl35a, Rpl39, Rps10, Rps11, Rps15, Rps17, Rps19, Rps3a, Rps6, Rpsa, RT1-Da, Samm50, Sar1b,
Sdf2l1, Sdhb, Selenow, Septin2, Serpina10, Serpina3m, Serping1, Sert1, Shmt2, Sigmar1, Slc22a18, Slc27a2, Slpi, Smad5, Snrnp25, Snx3, Sparc, Spc24, Sptbn1, Srd5a1, Srsf11, Srsf5, Stat2, Stip1, Suclg1,
Sult1a1, Sult1e1, Sult2a1, Sumo3, Tacr1, Tagln2, Tars1, Tbca, Tent2, Tfrc, Tgoln2, Timm8a1, Tm4sf4, Tm9sf2, Tmed2, Tmed7, Tmem14c, Tmem150a, Tmem256, Tnfaip1, Tpsb2, Tpt1, Tram1, Trap1, Tsku,
Tst, Tuba1b, Tubb4b, Txndc12, Ube2l6, Uqcc2, Uqcrh, Uso1, Usp3, Vkorc1, Vps29, Vtn, Ybx1, Zfp354a

Down-regulated or lower (286):
A2m, Aadat, Abcb11, Abhd8, Abi1, Acox2, Acp2, Adipor2, Adtrp, Ahcy, Akr1c3, Akr7a3, Alad, Alas2, Amacr, Amfr, Anapc11, Aox1, Ap2m1, Apcs, Apoa2, Apoe, Arhgef19, Arl2bp, Asgr1,
Asic3, Atp5mc3, Atp6ap2, Atp6v0b, Baat, Bri3, C13h1orf115, C2, C5h1orf210, C9, Cavin3, Ccdc167, Ccl6, Ccs, Cdc42, Cdc50a, Cdo1, Ceacam9, Cela1, CES5, Chmp5, Chst10, Cib1, Cib2, Cideb,
Clcn1, Clu, Comt, Cops9, Cp, Cpn1, Cpne3, Cpt1a, Cr1l, Cstb, Ctsf, Cxcl12, Cxxc5, Cyb5a, Cyp1a2, Cyp2a2, Cyp2c11, Cyp2e1, Ddc, Ddx1, Ddx6, Depp1, Dhtkd1, Dnajb9, Dpys,
Dus1l, Dusp11, Dusp2, Ei24, Emc3, Enpp2, Ephx1, Ephx2, Esd, F10, Fabp7, Fads1, Fbxo9, Fcgrt, Fmo1, Furin, G6pc1, Gabarap, Gamt, Gars1, Gbe1, Gc, Gclm, Ghdc, Gjb1,
Gk, Glul, Glyatl2, Gne, Gnmt, Grpel1, Gstm1, Gstt3, Gucy1b2, Guk1, Gys2, Hacl1, Hadh, Hao2, Havcr1, Herpud1, Hmgn1, Hsd17b2, Hsd17b6, HSD3B, Hsd3b7, Hspa8, Ibsp, Icam1, Idi1,
Immt, Insig2, Itih3, Itih4, Jade1, Katnbl1, Kcna2, Klf9, Kynu, Lage3, Lamp1, Lamp2, Lamtor2, Laptm4b, Ldhal1, Lman1, LOC679725, Ltap1, Lypla2, Marchf6, Mbl1, Mgst1, Mogs, Mpc1, Mrfap1,
Mrpl16, Mrpl43, Mrpl9, Mrps16, Mrps5, Mrps7, Msmo1, Msrb1, Mtarc1, Mtarc2, Myd88, Ndufa3, Ndufaf8, Ndufb10, Ndufb11, Ndufb5, Ndufs7, Nfatc4, Nfe2l2, Nfib, Nipsnap1, Nipsnap3a, Nme2, Nrep, Nt5e,
Oaf, Osbpl9, Osgin1, Otc, Pabir1, Pacc1, Pah, Pan3, Pcbp1, Pccb, Pck1, Pdia3, Peli1, Pemt, Perp, Pex13, Pgam1, Pgap6, Pigr, Pitpnb, Pklr, Plau, Plpp3, Pmpca, Pon1,
Prdx1, Prdx2, Prkd3, Prph, Psmc1, Psmc2, Psme4, Pttg1ip, Rarres2, Rbbp7, Rbis, Rdh16, Rnase4, Rnf10, Rpl18, Rpl23, Rpl6, Rps20, Rrp7a, S100b, Sars1, Sc5d, Sdc2, Sdf4, Secisbp2l,
Selenof, Selenoi, Selenop, Sephs2, Serp1, Serpina3c, Serpina3n, Serpini2, Slc10a1, Slc25a30, Slc37a4, Slc38a3, Slc7a9, Slco2b1, Snw1, Snx24, Sod1, Spp2, St3gal6, Stac3, Stat3, Stmn1, Stt3b, SULT1C1, Sypl1,
Tarbp2, Tln2, Tmed9, Tmem176a, Tmem205, Tmem97, Trappc5, Trnt1, Tsc22d1, Tsen34, Tspan12, Ttn, Txn1, Txnip, Ube2b, Ubl3, Ugdh, Ugp2, UGT1A6, Ugt2b15, Upb1, Urod, Usp7, Vamp4, Vdac2,
Vdac3, Vegfa, Vps51, Wbp2, Wfdc2, Xpo7, Xylb, Yju2b, Zeb1, Zfp36l1, Zfp410
